CRCGN008_HEPG2_24H:P07
Homo sapiens, Harmonizome dataset Carcinogenome Chemical Perturbation Carcinogenicity Signatures

BRD-K63993117 40.6 um perturbation at 24 h in HEPG2 (Carcinogenome)

Set type: small molecule perturbation
Association: gene-small molecule perturbation associations by differential expression of gene following small molecule perturbation
Measurement: gene expression by L1000 assay

Increased expression (47):
ADGRE5, INTS3, PPARG, GSTZ1, HERC6, P4HTM, SNAP25, PRR15L, KCNK1, SSBP2, RRS1, HLA-DRA, DDX42, UGDH, CCNF, PAF1, GPATCH8, SLC25A14, PCBD1, KIF20A, SERTAD3, LCN2, OMG, FAIM, PSMB8,
KLHL9, LPAR2, MX2, PSAT1, RPS6KA1, RGS7, RSAD2, CDPF1, CXCL14, GRIA2, OAS1, CARTPT, WASF3, IFIT3, IFIT1, ARID4B, SLC38A10, GCLM, OAS3, RCL1, MARK3, FNDC3B

Decreased expression (57):
HMGCS1 OXA1L IARS2 KDM3A ZNF586 CCNB2 HERPUD1 PPP2R3C DDX3Y SLC5A6 DHRS7 PCNA HLA-DMA RNF167 EDN1 TCEAL4 ERC2 S100A4 DSG2 ZW10 SLC35F6 MSMO1 HSD17B3 CYP51A1 ZNF692
ZNF331 HSPA8 UFD1 ATRAID SNED1 NUP155 GTF3C2 GFUS GLOD4 DZIP1 IGF2BP2 PPP2R1A CTNNAL1 CACNA1S LGALSL STEAP1B AUP1 SLC46A3 ACAA1 SQLE SPACA9 SGCE SMARCB1 ST6GALNAC2 GAPDHS
KLHL25 CSNK2B GABARAP ARPC2 PNPLA3 GRB10 GMPS
